FUZ
Homo sapiens, Harmonizome dataset CM4AI KOLF21J CRISPRi Gene Perturbation Atlas

fuzzy planar cell polarity protein. This gene encodes a planar cell polarity protein that is involved in ciliogenesis and directional cell movement. Knockout studies in mice exhibit neural tube defects and defective cilia, and mutations in this gene are associated with neural tube defects in humans. Alternatively spliced transcript variants have been found for this gene. [provided by RefSeq, Jul 2012] (NCBI Entrez Gene Database, 80199)

Set type: gene perturbation
Association: gene-gene perturbation associations by differential expression of gene A following perturbation of gene B
Measurement: gene expression by RNA-seq

Increased expression (250):
LY6G5C SEMG1 LY6K MYL5 NHLH1 CSRP1 MEGF6 TMEM102 CSRNP1 PLK3 KRT3 CPZ APCDD1 PPP1R3C CPTP MTNR1A PGM5 ANGPTL7 TM6SF2 C1QTNF7 GMPR ZNF99 DPPA3 NTF4 DYNLT5
MGARP PMAIP1 POU2AF3 LIMS2 MINAR2 FCRLB H4C13 ZNF324B WLS ZCCHC12 TRIM13 CTBP2 RBM3 SMN2 ZNF283 ABHD5 SMPDL3A CASP8 ARHGDIB DSG1 TMEM59L DEFB1 SLC35D1 REXO2 HSD3B2
PCDHB16 ASB12 MEI1 PCDHB10 SLC22A14 MBLAC1 NOTO SLC6A1 DEGS2 ZNF491 LIPH CD163 TMEM176A PCDHB6 PCDHB1 ZC3H11A HLF PCDHB9 SYCP1 MAP3K6 WEE2 PIGZ CYP2E1 LOX TMPRSS11A
MAGEA4 LRTM3 RIPOR1 OTOA UCMA CAPN6 TNNC2 DUSP8 ELOVL3 FMO2 FMOD PLCZ1 SLC2A4 LEAP2 PHF24 RADX CIMIP2C STRIT1 DEFB131A IHO1 TEX46 ETFBKMT PIERCE2 TAMALIN GPRASP3
EOLA1 CCN3 NIBAN3 ASB4 MYEOV MIA GZMM TFEB NINL MTMR1 CATSPERD CALCA GOLGA6L4 CHPF2 C3orf80 NSDHL CLIP4 RNF113B CCDC121 DOK2 TBX10 TRPA1 LTF SOAT2 BEST3
GDF6 LRRC71 PLEK2 MTMR11 ATP2B2 CCR4 TAF6L TNIP2 CHRM1 PKLR DCAF12L2 CHN1 VAX2 KCNK2 KCNK4 MRLN NLRC3 HDAC10 ZDHHC11B ARR3 FCN3 MAGEB17 ACTR3C SLC7A4 SCN3A
AOC3 CARD6 PCYT1A CCDC178 TBC1D26 SHOX ACSM1 SCGB1A1 CYP2A6 CDHR5 OXSM SPEF1 TPPP2 DMRT3 ADGRD1 ADGRD2 CDH26 NOTCH4 INSL6 OPTC HLA-DMB CCNA1 SVOP GLO1 CALHM2
SLC6A12 SH2D4B HSD17B8 IRGM C22orf42 C2CD4D AGXT2 MUC19 ALOXE3 SPATA45 PATL2 ASPA CYP26A1 SRGAP2B BMP1 PGBD4 TMC2 PODNL1 ABCA6 CHRNA10 SMCO3 EBI3 LRRC61 NPIPA7 LGR5
GPR21 FBLN7 CA1 TRIM72 RGL4 GUCY2C GPR183 PNLDC1 TRDN UVRAG NRSN1 WFDC13 KRTAP13-4 PADI1 ANGPTL3 DNAH1 RGPD5 TMPRSS13 TMEM81 ZNF774 AGBL4 MFNG MMP3 ACADL NAT16
REEP6 CD36 SYTL4 CD226 SPDYE2B CDCA4 FAF1 FBXO22 EGF HSCB CASP9 MUTYH NOL8 SNX5 PPM1D NOP58 ATP1A3 UNC79 DCTN4 SLC48A1 HNRNPH3 HS6ST1 KPTN PKN3 SKIC8

Decreased expression (121):
PCBP4 BBS10 BRF2 PPIL6 HCN4 NEFL APRT TRIM23 EBNA1BP2 ADGRB1 CAMK2N2 LRRC27 SUOX SYT4 KIAA2012 LHPP TBC1D2 TSC22D3 FAM194C COX17 ARL17A DNAL4 CR2 LONRF2 ZNF157
RASGRF2 MMP21 PFKFB4 DGKI POLRMT CHD5 SERF1A FABP7 TNC DEPDC7 CGREF1 ZNF688 ACAP3 CYC1 TRIM38 GRAMD1A BTBD6 KYAT3 LYSMD1 GAS6 DYNC1H1 PDLIM1 C4orf46 SLC26A7 HDHD3
AKAP6 PTPRR SPSB2 LRFN3 LRATD1 ALDH1A2 KDF1 CSPG5 ZNF473 PAG1 ZNF628 PIANP DYNC1LI1 KLC2 MORN1 PMM1 TMBIM6 RIPPLY3 ADORA1 HOGA1 FBXO43 CPEB2 CCDC73 LHX8 MANSC1
DLG2 RPS6KL1 INSL3 AMMECR1 POT1 ADRA1A SIPA1L1 DCAF15 IFT52 SYNRG GALNT16 CDH22 EPN2 KCTD11 MTA2 B4GALT2 NR5A2 TEF WFDC3 HINT2 SEC22B CLBA1 NECTIN1 MLANA SPMIP4
GPR135 OGFOD2 ATP12A STK31 LIPT2 MAP4K1 DOC2A GNPTAB NCOA1 ARHGAP24 UQCRQ HDAC7 MIER2 NBEAL1 ETFA MTCL3 EIF3M MBOAT2 GLYATL2 RBM34 MRPL9
